# LJP005 MCF7 3H-mitoxantrone-3.33

Organism: Homo sapiens
Source: Enrichr library LINCS L1000 Chem Pert
Set type: genes differentially expressed after treatment with a drug or compound
Resource: https://clue.io/

Up-regulated or higher (78):
- ADH1B (alcohol dehydrogenase 1B (class I), beta polypeptide)
- AEBP1 (AE binding protein 1)
- AGL (amylo-alpha-1,6-glucosidase and 4-alpha-glucanotransferase)
- AKAP12 (A-kinase anchoring protein 12)
- ALDH1A1 (aldehyde dehydrogenase 1 family member A1)
- ANKRD10 (ankyrin repeat domain 10)
- ATP6V0E2 (ATPase H+ transporting V0 subunit e2)
- C1QTNF3 (C1q and TNF related 3)
- CADM1 (cell adhesion molecule 1)
- CALD1 (caldesmon 1)
- CASK (calcium/calmodulin dependent serine protein kinase)
- CCR2 (C-C motif chemokine receptor 2)
- CD59 (CD59 molecule (CD59 blood group))
- CNN3 (calponin 3)
- COL10A1 (collagen type X alpha 1 chain)
- COL11A1 (collagen type XI alpha 1 chain)
- COMP (cartilage oligomeric matrix protein)
- CP (ceruloplasmin)
- CTSK (cathepsin K)
- DAPK1 (death associated protein kinase 1)
- DEPP1 (DEPP autophagy regulator 1)
- ESRRG (estrogen related receptor gamma)
- FAM171A1 (family with sequence similarity 171 member A1)
- FYN (FYN proto-oncogene, Src family tyrosine kinase)
- GADD45A (growth arrest and DNA damage inducible alpha)
- GBP2 (guanylate binding protein 2)
- GPX3 (glutathione peroxidase 3)
- HLA-DQA1 (major histocompatibility complex, class II, DQ alpha 1)
- HLA-DQB1 (major histocompatibility complex, class II, DQ beta 1)
- HLA-DRA (major histocompatibility complex, class II, DR alpha)
- HOXB2 (homeobox B2)
- HOXC6 (homeobox C6)
- IGFBP2 (insulin like growth factor binding protein 2)
- IGFBP5 (insulin like growth factor binding protein 5)
- IL6ST (interleukin 6 cytokine family signal transducer)
- ITGA6 (integrin subunit alpha 6)
- KLHL21 (kelch like family member 21)
- KLK6 (kallikrein related peptidase 6)
- LEF1 (lymphoid enhancer binding factor 1)
- LGR5 (leucine rich repeat containing G protein-coupled receptor 5)
- MAL (mal, T cell differentiation protein (MAL blood group))
- MAOB (monoamine oxidase B)
- MDFIC (MyoD family inhibitor domain containing)
- MGP (matrix Gla protein)
- MMP7 (matrix metallopeptidase 7)
- MTSS1 (MTSS I-BAR domain containing 1)
- MXRA5 (matrix remodeling associated 5)
- MYLK (myosin light chain kinase)
- NID2 (nidogen 2)
- NR2F2 (nuclear receptor subfamily 2 group F member 2)
- PAPSS1 (3'-phosphoadenosine 5'-phosphosulfate synthase 1)
- PKIA (cAMP-dependent protein kinase inhibitor alpha)
- PLA2G2A (phospholipase A2 group IIA)
- PLPP1 (phospholipid phosphatase 1)
- PSCA (prostate stem cell antigen)
- PTGS2 (prostaglandin-endoperoxide synthase 2)
- RERE (arginine-glutamic acid dipeptide repeats)
- S100A2 (S100 calcium binding protein A2)
- SCRG1 (stimulator of chondrogenesis 1)
- SDC2 (syndecan 2)
- SERPINA3 (serpin family A member 3)
- SERPINA5 (serpin family A member 5)
- SFRP1 (secreted frizzled related protein 1)
- SFRP4 (secreted frizzled related protein 4)
- SPON1 (spondin 1)
- SRC (SRC proto-oncogene, non-receptor tyrosine kinase)
- SRPX (sushi repeat containing protein X-linked)
- THAP11 (THAP domain containing 11)
- THBS1 (thrombospondin 1)
- TJP1 (tight junction protein 1)
- TJP2 (tight junction protein 2)
- TMSB15A (thymosin beta 15A)
- TNC (tenascin C)
- TNFSF4 (TNF superfamily member 4)
- TSPAN8 (tetraspanin 8)
- UCHL1 (ubiquitin C-terminal hydrolase L1)
- USP1 (ubiquitin specific peptidase 1)
- ZBTB18 (zinc finger and BTB domain containing 18)

Down-regulated or lower (74):
ADRB2, ALOX5AP, ARG1, AUTS2, AZU1, BCL2A1, BEX1, BHLHE40, CA12, CCL20, CCNF, CDCA4, CKS2, CORO1A, CSTA, CX3CR1, CYB5R2, DLK1, DNAJB1, DSP, DUSP1, EGR1, ELANE, EPAS1, ESR1,
FOS, G0S2, HBEGF, ID1, IDI1, IER3, IER5, IGHD, ITGAM, JMJD6, KAT6B, KIF1A, MEG3, MYB, MYC, NCK1, NET1, NFIL3, NFKBIA, NKG7, NR4A2, NR4A3, PARP2, PBX1, PDGFA,
POLR2I, PTP4A1, RBP1, REL, RGS4, RHOB, S100A8, S100A9, SAMSN1, SATB2, SCG2, SDC4, SERPINB1, SGK1, SLC11A2, SLC2A3, SLPI, STC2, TACSTD2, TSKU, TYROBP, UGCG, XBP1, ZNF91
